Gene set: Hox Abdominal-B Developing Kidney GSE90816 3
Species: Mus musculus
Database: Enrichr library RNAseq Automatic GEO Signatures Mouse
Study: GSE90816
Set type: genes differentially expressed between conditions of a GEO RNA-seq study

Up-regulated or higher (250):
Cav1, Lpar1, Matn2, Col6a5, Tmem119, Lvrn, Apln, Slc39a1, Egflam, Bgn, Abi3bp, Vim, Plac8, Col14a1, Rbpj-ps3, Galnt4, Plagl1, Abca1, Col6a1, Sult1a1, Cyp2d22, Gm5620, Rtl3, Septin8, Tspan14,
Mmrn1, Creb3l1, Rassf8, Gabra3, Slc11a2, Zfpm2, Adamtsl5, Nell2, Dusp9, Surf4, Lgals1, Svep1, Fggy, Emilin2, Islr, Medag, Bace2, Vegfd, Laptm5, Pgm5, Galnt17, Tnxb, Lrrc32, Pcolce, Gask1b,
Col6a3, Serpinb6a, Fcrl2, Gm14150, Col8a2, Scara5, Plac9, Add3, Tent5c, C3ar1, Col6a6, Tspan13, Itgb3, Pi16, Ackr3, Lyve1, Selenop, Dlk1, Peg3, Adamts2, Pnpla3, Lum, Cilp, Ptgs2, Snx18,
Sprr2f, Synpo, Col1a1, Pdgfra, Eng, Aebp1, Fmod, Mfap5, She, Slc48a1, Cyb561, Bmp5, Lcp1, Stab1, Dcn, Adm, Igf2, Tmed3, Kcnq4, Olfml3, Cavin1, Gabarap, Cxcl13, Tgm2, H6pd,
Fbn1, Gpd1l, Kcnk3, Sorcs2, Slc27a4, Tmem115, Celf2, Smoc2, Ogn, Niban1, Entpd2, Pxmp2, Col5a1, Cpa3, Ntrk3, Arsi, Yipf3, Cldn11, Galnt10, Gfra2, Bmp6, Map1a, Igf1, Axl, Eln,
B3gnt9, Sema3d, Lrrn2, Prelp, Dhdds, Mrc1, Tmtc1, Lgi2, Reep5, Cited4, Lox, Col5a2, Gm6166, Wnt5b, 6430548M08Rik, Kctd12, Gbp2, Lama2, Adcyap1r1, Ccl21a, Slc1a4, Nrk, Shisa9, Alox5, Adgrd1,
Col3a1, Tspan4, Sfrp1, Smpd3, Pcdh20, Col1a2, Rap2a, Foxd1, Col12a1, Tmc5, Arhgap20, Ptpro, Tbx18, Fbln5, Itm2a, F13a1, Pgpep1, Cercam, Steap3, Col6a2, Fndc1, Postn, Prrx1, Igfbp4, Abca9,
Vat1, Cma1, Lrp10, Slc22a7, Ehd2, Aspn, Thbs2, Tpsb2, Galnt16, Atp9a, Qpct, Ppp1r3c, Twist2, Acvrl1, Plekho2, Timp2, Lmna, Cxcl12, Galnt15, Olfm1, Adcy2, Ehd1, Tspan31, Fgl2, Actc1,
Tpbgl, Cybrd1, C7, Nid1, Adam12, Pamr1, Gsn, Astn2, Dpt, Plxnc1, Adamtsl1, Clec11a, Rtl1, Elovl1, Serping1, Sparc, Ppp1r3b, Adamts15, Rassf2, Tns3, Csf1r, C1s1, Adamtsl4, Fcer1g, Fst,
Grn, Apod, Mxra8, Fbln7, Prss35, Fbln2, Antxr1, Aoc3, Ahnak2, Eml1, C1qa, Aard, Ctsc, Actg2, Arap1, Arrb1, Adgre1, Acta2, Cd248, Atp6v0c-ps2, Ccnd3, Col5a3, Rxra, Emp2, Arhgap28

Down-regulated or lower (250):
Mki67 Smc6 Map3k14 Dmtf1 Paxbp1 Hoxd4 Smg5 Zfp101 Cenatac Brpf1 Atxn7l2 Ifrd1 Cntrl Fam184b Fam227a Bcor Akap8 Taf15 Gm28053 Ssb Rev1 Baz2b Bard1 Mllt10 Krt23
Mrgbp Med12l Erdr1x Alms1 Prpf38b Rabggtb Clk2 Scn8a Acin1 Slfn9 Resf1 Gm7353 Anxa9 Zscan26 Upf3b Srek1 Zfp950 Rbm33 Qtrt2 Pidd1 Cux2 Ankrd11 Nfxl1 Arglu1 Dock5
Gan Pfas Grip1 Zfp57 Pspc1 Dnajc2 Meox2 Rpap3 Ttc5 Slc25a37 Srsf4 Pnisr Zc3h7a Luc7l Srpk1 Mphosph8 U2surp Gm20605 Slc4a3 Prpf40b Ccar1 Hmgxb4 Ktn1 Ciz1 Rbm39
Senp6 Chd6 Slco4c1 Fnbp4 Fam133b Supt20 Spaca6 Srrm1 Rasef Srsf11 Clasrp Baz1b Mier2 Atad5 Pif1 4933427D14Rik Brd8 Rest Kmt2b Spag5 Nfrkb Taf1a Bcl7a Kazn Leng8
Nktr Rsrc2 Lrig3 Smg1 Wdr43 Cspp1 Ret Ankrd16 Ift74 Krit1 Bahcc1 Rrp9 Hoxb3 Ccdc137 Kmt2a Khdc4 Tmf1 Arid4b Snapc4 Pcm1 Ttc14 Tnrc6a Zfhx2 Bclaf1 Gga3
Knl1 Phf20l1 Cenpf Sugp2 Sinhcaf Ccnt2 Lmtk3 Mdm4 Gpbp1l1 Ppig Luc7l3 B4galnt4 Ints6l Kmt2e Tcirg1 Clk4 Gabbr1 Axin2 Srrm2 Cenpe Srsf5 Cdkn1b Limch1 Tcof1 BC037034
Kdm3a Emx2 BC005561 Mdn1 Mettl25b Mettl17 Ythdc1 Chd1 Hoxd3 Pan3 Mphosph9 Sfswap Etl4 Rbm5 Prpf39 RP24-364D22.5 Setd1a Zfp608 Pcnt Nemf Gigyf1 Guf1 Gnl3 Lix1 Ska2
Sgcg Rbm25 Tnn Atxn2l Fancm Chd7 Rrp1b Rif1 Cep152 Pdyn Pwwp3a Cpm Rbbp6 Ttf1 4930503L19Rik Brd2 Clk1 Tle2 Cep295 Bod1l Atrx Wsb1 Brd3 Pank4 Xylt1
Tcerg1 2410002F23Rik Ewsr1 Zfp276 Phip Esf1 Zfp692 Rai1 Mysm1 Ylpm1 Xdh Zfp462 Ppp4r1l-ps E4f1 Pnn Srcin1 Epc1 Gdnf Cep57 Zfp638 Ccnl2 Acrbp Prrc2c Bbx Zbtb48
Rbm26 Nop56 Tspyl2 Dkk1 Dzip1l Col27a1 Ddx27 Mbd6 Zc3h18 Lgr5 Rsrp1 Pprc1 Fbf1 Cntln Ogt Gpc2 Alkbh1 Pcf11 Cep192 Rad52 Clec2d Zbtb26 Sclt1 Mllt6 Ccnl1
